Modifier Chd8 Autism Neurodevelopment GSE57369 3
Homo sapiens, Enrichr library RNAseq Automatic GEO Signatures Human

Study: GSE57369
Set type: genes differentially expressed between conditions of a GEO RNA-seq study

Up-regulated or higher (250):
RBBP8 PCDHB17P ISCA1P1 AGAP7P HMGA1P2 NPIPA3 SNX18P8 TACR2 SLC15A4 TTC41P ZNF76 SYCP2 TESK2 TEN1-CDK3 DRC3 RP11-357G3.2 PPIE ZNF165 GMEB1 CICP14 RTTN RP11-33O4.2 PDIK1L TFCP2L1 NAMPTP1
SMC5 CCDC22 CEP170B EVI2A CAB39L TBX10 KLF12 NLRP2 STAG1 ZGRF1 MTBP VENTX DSC3 PDCL3P4 RP4-657E11.10 PITPNM3 FABP2 ALG10 PCDHAC1 WASH3P LYRM1 PKHD1L1 ZBTB40 KCTD18 AC138969.4
ACP3 GAS2L3 RP11-458D21.5 CRADD ABITRAM GAK ZNF146 ARHGAP8 MAPK10 ZC3H10 KCNJ13 PAN2 RP5-981L23.2 TMPRSS11BNL NFKBIL1 RP11-507M3.1 TRAPPC13 CATSPERB LRP1B RP11-30L15.4 EIF3D RABEP2 AC064850.4 POLR2J2 STARD6
AAGAB CYSLTR1 ANG GPSM2 CREBRF RP11-231P20.2 AC004951.5 MAST1 C6orf136 RP11-98J23.1 ALG10B GBP5 C22orf46P SPATA31G1 FANCB TMEM209 ACACA GABPB1 CLDN34 DIP2C-AS1 KLHL27 COIL TEX14BP GLE1 SPDYE10
ZNF184 CHST9 YES1P1 INMT TGOLN2 AK9 RP11-206L10.8 ZZZ3 RSL24D1P3 CLTRN GTF2IP23 ANKRD61 RIMKLBP2 CYCSP10 PKD1L2 XRCC4 IZUMO2 VAV1 PIGN USF3 ZAP70 OTULIN KIF13B PHLPP2 CDCA2
ZC3H11B PABPC1P11 KLHL8 OTUD4 RP11-613M10.8 PTK6 RP11-726G1.1 RP11-578O24.2 WASH5P STK31 AL590235.1 CH17-258A22.4 GTSF1 PARP4 GPD1 MUC6 BKGD DDX60 ALDH16A1 RASSF5 ERI2 PRR36 PAFAH2 SLC41A3 SPINT1
RP5-994D16.12 TPH2 GTF2H2B RP11-1280N14.3 PSMD5 STOML1 CYB5R5 GABPA G6PC1 BMP8B DDX31 IARS2P1 RNASE10 NEFH SLC38A1 TRIM4 TERT ATPSCKMT TUBB8P1 SYNE2 MARVELD3 KRTCAP3 RAD9B AC008072.1 AL078584.1
NAT9 FO538757.1 DSEL AC010970.2 RBL1 RTKN2 HARBI1 MDC1 RIMKLB AP4M1 IL2RA PTK2B ZNF587B FAAH RAB41 STAU2 RP11-717K11.2 ARHGAP19 RP11-345P4.6 CEP55 CCDC69 VPS13B HPF1 RP11-153I24.5 MS4A2
RP11-134F2.8 KRT10-AS1 FAM114A2 MMAA C4BPB GAB2 CSAD CENPK RP11-371E8.4 HECTD4 DNAH2 STK11IP RPS4XP5 CCDC144CP TKFC SEC11C COL10A1 MARK2P9 TUBB1 RPL21P43 CMKLR2 ZNF341 AIMP1 RP5-1021I20.4 RP11-124L9.1
MTFR2 C1orf159 CICP27 CTNNA3 SPRY3 COPS7A AC004076.7 JOSD1 ITGB3BP GPATCH11 ACSBG2 DDX59 WRN PLA2G6 KIAA2012 COPZ1 AC074141.1 RP11-814E24.3 AC068533.7 APOL1 RBM6 EYA4 PPIP5K1 HLA-DQB1 DDX11L1

Down-regulated or lower (250):
ABHD4 AC003002.6 AC007318.5 AC009133.22 AC009487.6 AC018755.16 ACP5 ADAMTS2 ADAMTS7P4 ADK AKR1C1 AKT1S1 ALDH3A2 ALKBH6 AMBP AMT ANAPC13 AP000705.8 AP4S1 AP5S1 APOBEC3C ARAP1 ASMTL ASPHD1 ATAD3C
B3GNT9 B4GAT1 BAX BCAS1 BCL2L14 BEX1 BEX3 BIK BLOC1S2 BMAL1 BRMS1L BTN3A1 C16orf96 CAPN5 CARMIL3 CCDC71L CCDC91 CD248 CD300E CD79B CDH8 CDIP1 CDKN1A CERCAM CERS5
CHD6 CHD8 CHMP4C CHRM5 CIRBP CLDN5 CNNM2 COA7 COL9A2 COMMD9 COX14 CPSF1P1 CR2 CSNK1A1 CTC1 CTSD CTSL DDX5 DELE1 DNAH11 DNAJC17 DUOX1 DUSP10 DUSP14 DZIP1
ECE2 EIF1B EIF2B5 ELOVL3 ENO3 EPCAM EPHX2 FAM184B FAM86B1 FANK1 FBXO10 FBXO22 FBXO9 FDXACB1 FDXR FIS1 FNDC9 FRZB FXYD2 GABRR2 GADD45A GDAP1 GDF15 GMFB GNA13
GOLGA6L7 GPR19 GPR62 GPX1P1 GSTA4 GSTT1 H2AC11 H2BC21 H3C6 H4C14 HEATR6 HEXIM1 HLA-A HLA-J HMGB1P5 HNF1B HOGA1 HPS6 HSPA1A HSPA2 IGBP1 IGFBP7 IGLON5 IKBKGP1 IL10
IL16 INPP5D ISCA2 IYD JMJD7 JPH3 KANK3 KBTBD11-OT1 KCTD2 KPTN KRT80 L3MBTL3 LAMTOR2 LDHAL6A LHPP LIMS3 LRRC74B LTA4H MAPRE3 MAVS MIMS2 MPDU1 MPI MRPS14 MRPS31P5
MTND4P12 MTND5P1 MXD4 NDUFV3 NECTIN4 NEK8 NEURL2 NPC2 NREP NRSN2 ODAD3 OTUB2 OTUD5 PATE2 PHF19 PNMA8A PNPO PNRC1 POLD4 PPM1D PROCR PRR29 PRTFDC1 PWWP2B QPCTL
RAB12 RAB4B-EGLN2 RABAC1 RBKS RFXANK RNF187 ROPN1B RP11-178L8.4 RP11-266L9.1 RP11-320L11.2 RP11-331G2.6 RP11-423H2.1 RP11-435I10.4 RP11-484D2.3 RP11-512M8.5 RP11-551L14.4 RP11-641D5.1 RP11-795F19.5 RP13-582O9.6 RP3-342P20.2 RP4-583P15.14 RPL7P9 RPS27L RPSAP70 SCGB2B2
SCN3B SCN4B SDF2 SELENOM SEMA3G SLC16A9 SLC22A11 SLC25A37 SLC33A2 SLC43A2 SLC5A5 SLC8B1 SMOX SMTN SNHG32 SPAG7 SPATA25 SPCS2P4 SPN SUMO3 SUSD5 SYNGR1 TAPBPL TMEM74 TNFRSF10B
TNFSF13B TP53I3 TRIM27 TRIM74 TRNP1 TSHZ3 TSPAN2 TTC12 TTC34 UBE2SP2 UQCC2 USP11 WDR6 XXBAC-BPG246D15.9 YBX3 YIF1A YY1AP1 ZHX2 ZNF137P ZNF142 ZNF211 ZNF512B ZNF581 ZNG1B ZSCAN1
